Organism: Homo sapiens
Source: Enrichr library LINCS L1000 Chem Pert
Set type: genes differentially expressed after treatment with a drug or compound
Resource: https://clue.io/

Up-regulated or higher (38):
ALDH1A3, CCNG2, CFB, CLEC2B, CXCL3, CXCL8, DEPP1, ENPP1, EPCAM, FOLR1, FOS, FOXO1, FST, GDF15, HOXC6, IGF1R, IGF2BP2, IQGAP2, MLF1, MT1M, NEAT1, PAN2, PDGFRL, PLAAT3, PSD3,
RAMP1, RARRES1, RBP1, RNASE4, SERPINA3, SERPINA5, SLPI, SNX10, SOD2, TFPI, THBS2, UCHL1, UGT2B28

Down-regulated or lower (32):
ACTG2, ACTN1, ALOX5AP, AREG, C2CD2, CALM1, CCNE2, CDC25A, CDC42EP3, CREB1, CST7, EIF5, FABP6, FAS, FRY, HLA-DQA1, ID1, IGL, JMJD6, LY75, MSMB, MXRA7, PCP4, PHACTR2, PSMB8,
PTGDS, SLC2A5, SORL1, TNFRSF21, TPM4, VEGFA, ZEB1

Set: LJP006 MCF7 3H-PI-103-0.37
